Gene list: TAK-901_NCI-H1573
Species: Homo sapiens
Database: Harmonizome dataset Tahoe Therapeutics Tahoe 100M Perturbation Atlas
Description: TAK-901 perturbation in NCI-H1573 cell line (Tahoe Therapeutics)
Set type: drug perturbation
Association: gene-drug perturbation associations by differential expression of gene following drug perturbation
Measurement: gene expression by RNA-seq

Increased expression (100):
- EGFR (epidermal growth factor receptor)
- GAPDH (glyceraldehyde-3-phosphate dehydrogenase)
- FTH1 (ferritin heavy chain 1)
- SLTM (SAFB like transcription modulator)
- HSP90AA1 (heat shock protein 90 alpha family class A member 1)
- TXNRD1 (thioredoxin reductase 1)
- RPS3 (ribosomal protein S3)
- ASPH (aspartate beta-hydroxylase)
- GRAMD1B (GRAM domain containing 1B)
- MT2A (metallothionein 2A)
- ENO1 (enolase 1)
- CXCL8 (C-X-C motif chemokine ligand 8)
- TBC1D22A (TBC1 domain family member 22A)
- HERC4 (HECT and RLD domain containing E3 ubiquitin protein ligase 4)
- ARIH1 (ariadne RBR E3 ubiquitin protein ligase 1)
- KCNMA1 (potassium calcium-activated channel subfamily M alpha 1)
- RPL37A (ribosomal protein L37a)
- PITPNC1 (phosphatidylinositol transfer protein cytoplasmic 1)
- RPS6 (ribosomal protein S6)
- TPT1 (tumor protein, translationally-controlled 1)
- ERRFI1 (ERBB receptor feedback inhibitor 1)
- CAPZA2 (capping actin protein of muscle Z-line subunit alpha 2)
- DOCK5 (dedicator of cytokinesis 5)
- SRRM2 (serine/arginine repetitive matrix 2)
- DSCAM (DS cell adhesion molecule)
- SHANK2 (SH3 and multiple ankyrin repeat domains 2)
- THSD4 (thrombospondin type 1 domain containing 4)
- RPS12 (ribosomal protein S12)
- INTS6 (integrator complex subunit 6)
- SEMA3C (semaphorin 3C)
- SLC7A11 (solute carrier family 7 member 11)
- ITGA2 (integrin subunit alpha 2)
- SAMD4A (sterile alpha motif domain containing 4A)
- GCLC (glutamate-cysteine ligase catalytic subunit)
- ANKRD12 (ankyrin repeat domain 12)
- HSP90AB1 (heat shock protein 90 alpha family class B member 1)
- HSPA8 (heat shock protein family A (Hsp70) member 8)
- SMAD3 (SMAD family member 3)
- MCL1 (MCL1 apoptosis regulator, BCL2 family member)
- HSP90B1 (heat shock protein 90 beta family member 1)
- TOP1 (DNA topoisomerase I)
- SMYD3 (SET and MYND domain containing 3)
- ANXA2 (annexin A2)
- MYOF (myoferlin)
- RPS8 (ribosomal protein S8)
- HIVEP2 (HIVEP zinc finger 2)
- ABL2 (ABL proto-oncogene 2, non-receptor tyrosine kinase)
- LMO7 (LIM domain 7)
- RPS17 (ribosomal protein S17)
- NR3C1 (nuclear receptor subfamily 3 group C member 1)
- PRRC2C (proline rich coiled-coil 2C)
- RPL35A (ribosomal protein L35a)
- B2M (beta-2-microglobulin)
- RPL11 (ribosomal protein L11)
- EXT1 (exostosin glycosyltransferase 1)
- ELL2 (elongation factor for RNA polymerase II 2)
- UGDH (UDP-glucose 6-dehydrogenase)
- MCTP1 (multiple C2 and transmembrane domain containing 1)
- GOLGB1 (golgin B1)
- BCAR3 (BCAR3 adaptor protein, NSP family member)
- IMMP2L (inner mitochondrial membrane peptidase subunit 2)
- S100A10 (S100 calcium binding protein A10)
- AKAP13 (A-kinase anchoring protein 13)
- RPL31 (ribosomal protein L31)
- PABPC1 (poly(A) binding protein cytoplasmic 1)
- AREG (amphiregulin)
- PKM (pyruvate kinase M1/2)
- KRT18 (keratin 18)
- IRS2 (insulin receptor substrate 2)
- ANKRD11 (ankyrin repeat domain 11)
- RPL7 (ribosomal protein L7)
- AGAP1 (ArfGAP with GTPase domain, ankyrin repeat and PH domain 1)
- RPS23 (ribosomal protein S23)
- GULP1 (GULP PTB domain containing engulfment adaptor 1)
- MYH9 (myosin heavy chain 9)
- HNRNPH1 (heterogeneous nuclear ribonucleoprotein H1)
- NFKB1 (nuclear factor kappa B subunit 1)
- PDE4D (phosphodiesterase 4D)
- RPS27A (ribosomal protein S27a)
- TRIO (trio Rho guanine nucleotide exchange factor)
- GPHN (gephyrin)
- MAP7 (microtubule associated protein 7)
- CUL4A (cullin 4A)
- NPAS2 (neuronal PAS domain protein 2)
- HOMER1 (homer scaffold protein 1)
- ZSWIM6 (zinc finger SWIM-type containing 6)
- RPL37 (ribosomal protein L37)
- RPLP1 (ribosomal protein lateral stalk subunit P1)
- SLC38A2 (solute carrier family 38 member 2)
- STC1 (stanniocalcin 1)
- RPS29 (ribosomal protein S29)
- ASAP1 (ArfGAP with SH3 domain, ankyrin repeat and PH domain 1)
- GBE1 (1,4-alpha-glucan branching enzyme 1)
- SON (SON DNA and RNA binding protein)
- DNAJC5 (DnaJ heat shock protein family (Hsp40) member C5)
- RPL26 (ribosomal protein L26)
- BPTF (bromodomain PHD finger transcription factor)
- ATP1B3 (ATPase Na+/K+ transporting subunit beta 3)
- PTPRM (protein tyrosine phosphatase receptor type M)
- EFNA5 (ephrin A5)

Decreased expression (100):
- ERO1A (endoplasmic reticulum oxidoreductase 1 alpha)
- H1-0 (H1.0 linker histone)
- TMEM165 (transmembrane protein 165)
- NAMPT (nicotinamide phosphoribosyltransferase)
- NDRG1 (N-myc downstream regulated 1)
- TNFAIP3 (TNF alpha induced protein 3)
- RBPJ (recombination signal binding protein for immunoglobulin kappa J region)
- PTGS2 (prostaglandin-endoperoxide synthase 2)
- PHLDA1 (pleckstrin homology like domain family A member 1)
- ZMYND8 (zinc finger MYND-type containing 8)
- CEACAM6 (CEA cell adhesion molecule 6)
- ZMYM2 (zinc finger MYM-type containing 2)
- SCD (stearoyl-CoA desaturase)
- PTPN12 (protein tyrosine phosphatase non-receptor type 12)
- RAB27B (RAB27B, member RAS oncogene family)
- WDR45B (WD repeat domain 45B)
- KCMF1 (potassium channel modulatory factor 1)
- FAM13A (family with sequence similarity 13 member A)
- TPD52 (tumor protein D52)
- NGLY1 (N-glycanase 1)
- BRWD3 (bromodomain and WD repeat domain containing 3)
- SREBF2 (sterol regulatory element binding transcription factor 2)
- HSPA5 (heat shock protein family A (Hsp70) member 5)
- MXI1 (MAX interactor 1, dimerization protein)
- DDX17 (DEAD-box helicase 17)
- USP3 (ubiquitin specific peptidase 3)
- ARRDC3 (arrestin domain containing 3)
- HILPDA (hypoxia inducible lipid droplet associated)
- FHIP1A (FHF complex subunit HOOK interacting protein 1A)
- EGR1 (early growth response 1)
- RIN2 (Ras and Rab interactor 2)
- HELZ (helicase with zinc finger)
- SOD2 (superoxide dismutase 2)
- PDE8A (phosphodiesterase 8A)
- IGFBP5 (insulin like growth factor binding protein 5)
- SRP54 (signal recognition particle 54)
- BRWD1 (bromodomain and WD repeat domain containing 1)
- MARF1 (meiosis regulator and mRNA stability factor 1)
- ADAM17 (ADAM metallopeptidase domain 17)
- CCNL1 (cyclin L1)
- LRP1B (LDL receptor related protein 1B)
- CYP24A1 (cytochrome P450 family 24 subfamily A member 1)
- ESCO1 (establishment of sister chromatid cohesion N-acetyltransferase 1)
- WASF2 (WASP family member 2)
- LAMA4 (laminin subunit alpha 4)
- MINDY2 (MINDY lysine 48 deubiquitinase 2)
- MSMO1 (methylsterol monooxygenase 1)
- PERP (p53 apoptosis effector related to PMP22)
- ARL5B (ARF like GTPase 5B)
- SEC24A (SEC24 homolog A, COPII component)
- NFKBIZ (NFKB inhibitor zeta)
- KDM5B (lysine demethylase 5B)
- CAMTA1 (calmodulin binding transcription activator 1)
- GNPDA1 (glucosamine-6-phosphate deaminase 1)
- ANKRD37 (ankyrin repeat domain 37)
- OSMR (oncostatin M receptor)
- GPRC5A (G protein-coupled receptor class C group 5 member A)
- SUCO (SUN domain containing ossification factor)
- CYLD (CYLD lysine 63 deubiquitinase)
- PNRC1 (proline rich nuclear receptor coactivator 1)
- OGA (O-GlcNAcase)
- KMT2E (lysine methyltransferase 2E (inactive))
- MGAT4C (MGAT4 family member C)
- NDFIP1 (Nedd4 family interacting protein 1)
- PHF21A (PHD finger protein 21A)
- RAB6A (RAB6A, member RAS oncogene family)
- ROBO1 (roundabout guidance receptor 1)
- MAP3K5 (mitogen-activated protein kinase kinase kinase 5)
- TENT5A (terminal nucleotidyltransferase 5A)
- GORASP2 (golgi reassembly stacking protein 2)
- NDE1 (nudE neurodevelopment protein 1)
- EGLN1 (egl-9 family hypoxia inducible factor 1)
- RNF24 (ring finger protein 24)
- COPB2 (coat protein complex I subunit beta 2)
- BMPR2 (bone morphogenetic protein receptor type 2)
- SIPA1L2 (signal induced proliferation associated 1 like 2)
- NCOA7 (nuclear receptor coactivator 7)
- RAB1A (RAB1A, member RAS oncogene family)
- MT1X (metallothionein 1X)
- UVRAG (UV radiation resistance associated)
- ZFC3H1 (zinc finger C3H1-type containing)
- HBP1 (HMG-box transcription factor 1)
- FRMD4B (FERM domain containing 4B)
- ELF3 (E74 like ETS transcription factor 3)
- ARL8B (ARF like GTPase 8B)
- PJA2 (praja ring finger ubiquitin ligase 2)
- DCAF6 (DDB1 and CUL4 associated factor 6)
- SLC11A2 (solute carrier family 11 member 2)
- KDM3A (lysine demethylase 3A)
- NUP58 (nucleoporin 58)
- INSIG2 (insulin induced gene 2)
- NEK7 (NIMA related kinase 7)
- FBXL5 (F-box and leucine rich repeat protein 5)
- EGLN3 (egl-9 family hypoxia inducible factor 3)
- STRN3 (striatin 3)
- NCOA2 (nuclear receptor coactivator 2)
- ESRP1 (epithelial splicing regulatory protein 1)
- CES1 (carboxylesterase 1)
- HOOK2 (hook microtubule tethering protein 2)
- MAP3K2 (mitogen-activated protein kinase kinase kinase 2)
